Organism: Homo sapiens
Source: Harmonizome dataset LINCS L1000 CMAP CRISPR Knockout Consensus Signatures
Set type: gene perturbation
Association: gene-gene associations by differential expression of gene A following perturbation of gene B
Measurement: gene expression by L1000 assay

Increased expression (250):
RPS4Y1, GNAS, KDM5D, PROM1, EIF1AY, SLC25A13, PTCH1, DMTF1, RARRES1, S100A8, SPARC, PLCB4, SORL1, UBE2J1, CHGB, PUF60, PCNA, FABP1, SCD, IFITM1, MAP7, ZIC1, TRIM14, ANP32B, S100A7,
DHTKD1, SCRIB, NRCAM, CYB561, SDC1, NEBL, DHFR, POLR2I, MGLL, KIF14, DDX3Y, ITGA6, PAX6, COL4A6, GALNT6, SRC, SPINK2, SLC47A1, BBOX1, NUSAP1, EIF4B, ZMIZ1, PIGB, IRAK1, CEACAM5,
PCDH9, HIP1, PABPC3, NFASC, CYP4F3, TFDP1, FAR2, CEACAM1, EEF1D, NR2F1, MAP2K6, RPIA, LGALS3BP, ESD, GPI, DACH1, SLC26A2, DNAJC6, DNTT, HLTF, UNG, KRT5, CRISP3, MLEC, DDR2,
OLR1, ASPH, LGALS1, USP9Y, RPS6KA1, PADI2, GOLGA8H, MEIS1, SEMA4D, PCBP2, ASAP1, ASRGL1, CHEK1, EXPH5, HSD11B2, ZKSCAN1, RNASE3, SET, SYNE2, OLFM4, MYH11, ASF1B, ATP10B, TARBP1, HMGB1,
HEY1, TIMP3, CD44, SORBS3, SRPX, CYC1, SFRP1, NOP53, NPR3, GGCT, SRSF6, LEFTY1, S100A9, PRMT1, CASP2, SLC3A1, EPCAM, ZMYND8, GABRP, ACAT1, FMO2, CDH2, AGPAT5, EPRS1, PCYOX1,
ANP32A, HNRNPAB, TAF9B, KMT2A, SLC6A15, STK10, FCN1, PCYOX1L, NELFCD, TUBGCP3, BCLAF1, ADD3, RBBP4, VAV3, CBR3, F2R, HNRNPM, H2AZ2, C8orf33, COG7, NOL8, IFI44L, CPS1, LIG1, LMNB2,
NOL3, NFIB, SLC7A1, SLITRK5, LARS1, EIF3K, SLC5A6, KCNN4, PRTN3, PRKDC, NAP1L1, IL17RA, SRRT, GGH, SLC22A4, MCM7, LANCL1, EIF3H, CLC, SLC27A2, SMARCD2, C2CD5, PUS7, RUVBL2, SRSF1,
CROCCP2, ODAM, BUB3, HNRNPH3, LGALS9, PTPRK, U2AF1, ACTA2, TRPM3, TALDO1, CHD9, RNF130, IMMT, DUT, TPX2, BOP1, THEM6, EPB41L4B, BAHCC1, CES1, NUDT21, SNRPA, RBM39, PCLAF, CDC25B,
FANCL, MKI67, TMEM243, XPO7, MAP1B, CAD, HIGD2A, MGP, KANK1, PLPP2, HMGA1, CUX1, FBP1, ACTB, YWHAB, HNRNPA3, KCNK3, MMP7, PRKCA, PSMD5, ALDH1A3, GMDS, MFNG, NAV2, OXA1L,
SHMT1, LMO2, ACTN4, DCAF16, PCSK1, LGR5, EIF6, INSM1, ATP2A3, ATP5MC2, MPO, PAXBP1, LASP1, HMGN5, LTF, CRYBG1, AZU1, ME2, MCM4, LOX, DCAF7, ATM, FABP7, ZMYND11, SNCA

Decreased expression (249):
XIC, ARPP19, GJA1, RNASE1, SST, DHRS2, HOPX, CD9, HMOX1, RAB9A, ATF3, ATP6V1D, SLC30A1, TM4SF4, EGR3, SLC19A2, PPP1R3C, GALNT1, TNFRSF10B, ACOT9, VEGFA, GPRC5A, BAMBI, CXCL13, OLFML3,
PPP2R3C, CCL20, ADIRF, GBP2, CYB5R1, FKBP1B, IL32, CD55, SMC1A, CD40, ALOX15B, S100P, MIR22HG, MYBPC1, EIF1AX, SERPINB8, PTP4A1, MMD, IL1R1, ASS1, CHAC1, GTF2B, MICAL2, F13A1, PTPRG,
POLR2D, KDM6A, HSPB8, COX7A1, SERPINH1, HSPA6, SCEL, STEAP1, LY96, DLK1, ADGRG2, GABARAPL2, NPY1R, RELB, PPM1A, CCND2, PLA2G2A, CNIH4, FCGR2B, IFT25, CXCL8, VAMP5, PEG3, TMBIM1, PLEKHM1,
SPP1, ZBTB18, RAMP1, CNN3, IFI27, GULP1, TPSAB1, PUDP, NAT1, SEC23A, LAMC1, DEPTOR, FOXO1, SNX3, CPA3, ALDH2, GADD45A, ICAM2, CDKN1A, FMOD, SERPINA1, INSL3, MOB4, ENC1, EFNB2,
FIS1, PLAAT3, SPINK1, SLC2A1, STC2, GPR137B, PENK, RNF11, C1orf54, ACP5, PDCD10, HIGD1A, ITGAV, LRRC17, TNFRSF12A, ZSCAN18, ARHGEF3, PXDC1, STK17A, TBC1D9, DYNLT1, DDIT3, SLC25A14, CKS2, BLVRB,
FUT8, RHOB, ZFAND6, GAS6, BTG3, HSPA1A, KLK10, DYNLT3, EVI2A, PJA1, QKI, RASGRP1, ADCY9, ADAM9, SIAH2, ZBED2, WTAP, PLK2, RAP2B, SNAI2, SMARCD3, CAPZA2, TIPARP, LYPD1, PPP3CB,
RGL1, DNAJA2, GZMA, H1-2, SERPINB9, CHI3L1, VCAM1, ZNF267, COL11A1, MBIP, UPP1, MOSPD1, UBE2E1, FGG, SLN, TUBB2A, MNAT1, CLDND1, NLRP2, MT1M, HPGD, DYNLL1, TES, DIPK1A, TMEM176B,
CTSE, CCNB1, LAMTOR3, TPD52L1, HCCS, ATP2B1, SOCS1, IGFBP2, MPC2, RHOC, PITX3, PSMC6, TAC1, NPC2, STRN3, DUSP3, ATP6AP2, ASNS, CLEC10A, NOTCH2, MARCHF5, MRTFB, SC5D, KLK11, CCL13,
CXCL10, ARNT2, TRAPPC3, KLF2, SLC25A4, FSCN1, TPST2, PDLIM4, PCP4, GSTM3, SPON1, FGA, CD86, LYPLA1, DEF8, CDC50A, RBPMS, EPHA4, MXRA5, TSPYL5, DSE, GSPT1, TMPRSS4, DPP4, MSLN,
NEU1, CNIH1, AMIGO2, ACTR10, HGSNAT, RCAN2, CGRRF1, GPR183, GPR88, ENTPD1, RGS4, ORC4, ADIPOR1, TOB1, ARPP21, COPS2, PSMF1, PDGFC, SGCB, CTNNAL1, TMEM50B, CTSH, SAMSN1, FUCA1

Gene list: RDH12
retinol dehydrogenase 12 (all-trans/9-cis/11-cis). The protein encoded by this gene is an NADPH-dependent retinal reductase whose highest activity is toward 9-cis and all-trans-retinol. The encoded enzyme also plays a role in the metabolism of short-chain aldehydes but does not exhibit steroid dehydrogenase activity. Defects in this gene are a cause of Leber congenital amaurosis type 3 (LCA3). [provided by RefSeq, Jul 2008] (NCBI Entrez Gene Database, 145226)
Link: https://ncbi.nlm.nih.gov/gene/145226
